Organism: Homo sapiens
Source: CM4AI KOLF21J CRISPRi Gene Perturbation Atlas, Harmonizome

Up-regulated genes (231):
CARD14 PAGE2B TMEM275 CYP2A6 HAVCR1 S100A1 ZBTB16 OR56A5 HLA-DOB AVIL ADRB2 RORC CCL27 C1orf232 XRN1 OXTR GALNTL5 FBXO39 GDF6 CAMK1G MRGPRX2 SHROOM4 SYCP2 SLC22A24 SLC52A1
TVP23B COL9A2 ZNF844 OR10A6 CSRP3 NLRP3 TBX20 PYDC5 WFDC1 BCAM PGBDF CEACAM6 HTD2 CAPN8 PPP1R18 SLC2A5 TBX10 OR1C1 SPZ1 PA2G4 ZNF565 TMEM100 UNC45B HOXA7 NME9
CRYAA OVOL3 MPL RCAN3 GJB6 PCSK4 KLK5 LOC114841035 MMEL1 KCTD3 TRPV6 TRPC5OS DDX1 ZMYND15 C15orf62 C2orf66 GALNT8 MICOS10-NBL1 HHEX CLEC1A FARP2 PRICKLE4 HSD3B2 CFAP45 CATSPERH
LATS2 CCDC27 TMPRSS13 GPR52 NFE2 UNC93A ZNF142 H4C1 PPP1R15B REM2 PTP4A2 PNLDC1 KCTD8 NUP133 DTX3L PDZRN4 H2AC1 FUOM CAVIN2 NOL9 MTRR OR2T12 STAP1 QARS1 KCNC2
SLC35D3 CACNG3 ZNF843 ZC3H12D WFDC9 CCDC152 INSRR MAEL ASCL2 ADIG LCN9 RASL11A SLC38A3 RASSF8 SLC6A13 PRMT6 AP3M1 POF1B OR52A5 NLRP9 ABHD1 CRYBA1 INPP1 STAC PCP2
OR52N2 LTK MYBPC3 LRFN4 MCM5 TGM7 FBXO16 SLC22A9 ADGRB3 ADAMDEC1 ZNF396 LRRC61 ARSH SLC12A8 FDXR LYPD5 SMIM38 GALNT15 PRXL2C PRSS55 TMEM176B ARIH1 TAS1R1 CHRM1 BSND
RFC1 C8G CD160 PCDHB11 TCP11X2 PLPP3 ZBED6 NXF3 WDR64 TTR FCN3 LOC124903233 DUXB HAPSTR2 PAPOLB TTLL9 PLPP4 SERTM2 GGT6 ANKRD63 GLOD5 GPAT2 NCCRP1 LARP4B FAM131C
RTL9 TMEM47 FBXO47 AOC3 GCM2 TOR2A SERPIND1 NKX3-2 SLC6A12 LGALS14 CLPSL1 FKBP6 ATOH7 PITX2 UMODL1 CYP2E1 AZGP1 ZMYND10 CADM4 TECRL TOP2B CAPSL AKAP13 PTGER1 PCDHGB4
SCN2B GDF9 LYZ MROH9 SPC24 EBLN1 CETP KIF15 PAX7 CCR9 ACCSL ZPLD1 AADACL4 PLD5 CMYA5 TMEM151A LY86 ERMN FAM91A1 OGT GSC SIGLEC9 TEX26 PGC AGK
GUCY2D WFDC6 MZB1 CCNB2 MICAL2 SATB2

Silenced gene: NNT
